Organism: Mus musculus
Source: Enrichr library Gene Perturbations from GEO
Set type: genes differentially expressed after knockdown, knockout, mutation or overexpression of the named gene
Resource: http://www.ncbi.nlm.nih.gov/geo/

Up-regulated or higher (221):
Blm, Egr1, A630001G21Rik, Tpd52l1, Ofd1, Gm9776, Sft2d3, D830026I12Rik, Pdk1, Ackr4, Trim5, Semg1, Mndal, Slc25a53, AI646383, B430316J06Rik, Ctsw, Sybu, Cd72, F5, Pex39, Zfp810, Uqcc5, Lilrb4a, Cntn1,
4930426D05Rik, Poln, Ctse, Gm11266, Tbc1d10c, Dnah7b, Abcc4, Pf4, Efcab7, Oscp1, Ntan1, 9130007G19Rik, Adgre4, Cd79b, LOC100504128, 2310058N22Rik, Dhtkd1, Cd19, 3100003L13Rik, Acvr2a, Ccdc62, Tnfrsf13c, AI661384, Klra3, 2900001G08Rik,
Btla, Trav9d-3, A930006K02Rik, LOC100048884, Adamdec1, Sat2, Treml1, AW552393, Fcmr, Trim30d, Sell, Gm11346, Akr1b7, Alb, Gm15972, Tspyl4, Fos, 2410022M11Rik, Carns1, Blk, Cdh26, AI835735, Myh7, Ms4a4c, LOC433053,
A030005L19Rik, Lst1, Fam120aos, Tmem40, Cirbp, AW050198, A930041H05Rik, Esm1, Lacc1, Haao, 6030439D06Rik, H2ac19, Cyp2c29, Klra8, Defb2, Crispld1, Ms4a1, AV099323, Junos, Col20a1, Cdc14b, Slc35d2, Lrguk, Samhd1, GM19586,
Kctd14, Pou2af1, Ptpn20, Svs4, Trim30a, Tubb1, Nr3c2, Stx11, Gm4076, Ltf, Cd300lf, Thy1, AI447881, Klra18, Cyp3a11, Ttc6, Efhc2, Cyp4a12a, LOC100040377, D130037M23Rik, Gm19980, Pih1d2, 2810433D01Rik, Gp1bb, Hpcal4,
Ppbp, Mthfd1, LOC100039111, Scara3, Aldh5a1, Cckar, Nrgn, Zfand4, Cd79a, A930035D04Rik, Defb1, Zbtb22, St6galnac5, Xkr6, Gna14, Cstad, Klrd1, Misp3, C920006O11Rik, Cldn23, A530030E21Rik, Irag2, Tlr1, Pate4, BC017158,
Adamts20, Casp4, Snapc1, LOC100503888, Serpina7, Wfdc15b, Alox12, Siglecg, Mup7, Hddc2, Rpgr, Acap1, Ppil6, Ap4m1, A730035I17Rik, Mansc1, Hspb6, Gm15706, Clec1b, Parp11, GM19831, Slfn4, H1f2, Bank1, 9530057J20Rik,
A430103D13Rik, D19Ertd744e, AA386476, Zgrf1, LOC100504837, BC048546, Ces3b, 4833423F13Rik, H2-Q2, Xlr4c, Tmem203, LOC102635290, Scart1, Gm11772, Fkbp1b, Fga, Clec12b, Slc6a20a, Mir22hg, Gm38457, Cyp2c50, Chac1, Fyb1, Ptpn22, 4432414F05Rik,
Spink8, Bpifa1, Crisp1, 5430437J10Rik, Plac8, Gm1976, Slc38a6, Rfx5, 1110050P16Rik, Mirt1, Cuzd1, Dnah12, Cd300lb, LOC100504898, Trim34a, Gm8369, Gm5817, AW125324, Ttr, LOC100504949, Ccdc122

Down-regulated or lower (379):
Mlf2, Phf10, Apbb1, Hsph1, Psma4, Tagln, Bcam, Clca1, Klhl42, Nr1d1, Alkbh8, 2310067E19Rik, Ccdc25, Phax, S1pr1, Cd34, Mbd1, Atf5, AI428301, C1qc, Sh3gl3, Skic2, Hspa8, Traf2, Adap2,
Reg3g, Cpeb1, Mettl24, Sp3, P4hb, Fblim1, Pierce1, Nfe2l1, Cxcr4, Arrb1, H3c15, H3c14, Rps4l, Pnp2, Plec, Ubn1, AI464131, Mgl2, Plin3, 6720407P12Rik, Ctsd, Tnxb, Gpx3, Zfp423, Drap1,
Ctsz, Rnf216, Igfbp2, Psap, Hspa12b, C1qa, Scoc, Luzp1, 9430091N11Rik, Chchd2, Bst2, Zc3h15, Cebpa, Plcxd3, Muc1, 5830436I19RIK, Atg101, Klhl29, B930096F20RIK, Ago2, Siah1b, Xtbd1, Borcs6, Fxyd1, Acvrl1,
Usp12, Mef2a, AW987390, Mrtfa, Aspn, Zfpm2, Tuba3b, Gm8801, Ppp4c, Smarcc1, Dnaja1, Pcdh17, Smagp, Sfmbt2, Hspe1, LOC100503146, 6030451C04Rik, H2ac23, AA409368, Irak2, Tie1, Csrp1, Nos3, Zfp975, Rbp1,
Pcp4l1, Hmgb1, Pprc1, AI413582, Ccnd2, Mgat2, Jup, Cyp1a1, Hspa1b, H2-Ab1, Kmt2a, Poglut3, Mmgt2, Stk33, Atp6v1f, Rasip1, Rhou, Acin1, Id1, Rbmxl2, Tmc6, Naa16, 8030447M02Rik, Ftl1, Get3,
Chtf8, Ptprr, Cemip2, Cdc42ep1, Cacybp, Aldh1a2, Rabac1, Rras2, Dynll1, Fcgr3, Galnt2, A430061O12Rik, Lgals9, Zcchc24, Spns1, Timm13, Zc3h11a, Dusp14, Erg28, Zbed4, Gpc3, Myl9, Dapk1, Tfec, Itgb1bp1,
Elf2, Cyp26b1, 5730453C05Rik, Map7d1, Pmepa1, Igip, Bsg, Zmym1, Nudt3, Znfx1, Eif3b, Ube2c, Zfp382, Oplah, Arf5, Add1, Serpina3n, Gria1, Stard10, Zfta, Hilpda, Cdkn1a, Phlda3, Scube2, Tppp3,
Serpinh1, Creld2, Ppp1ca, Cavin2, Mrpl45, Wwtr1, D15Wsu126e, Cct7, Rnf169, Stip1, Cldn18, Cfd, Sertad2, Tecr, Tns2, Oaz1-ps, Pum1, DXErtd242e, Mkks, Matn4, Ang, Lrrn4, Cbx6, Gnb2, Ahsa2,
Pkd1, Dnajc3, Heph, Mafg, Vcp, Rab32, Ranbp9, Rnf167, Tspan4, Grap, Ssr2, Bnc1, Cnn1, Cd48, Mis12, Zkscan3, Kif5b, Rras, Npc1, Ccnk, Nudt21, Nr1h3, Lrp4, Pkn2, Prg4,
1810010H24Rik, E430024C06RIK, Gabarap, Git1, Hsp90aa1, Msln, Aamp, Elfn1, AW556556, Zfp874a, Igkv15-103, Enpp5, Rb1cc1, Trf, Ppp1r14c, Kars1, Fcgrt, Fabp1, Cdr2, Hmga1b, Vasp, Gp2, Pdpk1, Manf, AU018740,
5830417I10Rik, Rpl14-ps1, Npr3, AIM1, Gabarapl1, Prex1, Blcap, Fkbp2, Sfrp2, Pank3, Tgfb3, Pkp4, Tinagl1, St3gal2, Slc4a2, Nutf2, Gprin3, Lgmn, Pdcd5-ps, Hsp90b1, Fam13a, Swi5, H2bc13, Lmo4, LOC100505278,
Adipoq, Afg2b, Tk2, Uso1, Ube2s, P4ha1, Ergic2, Dnttip2, Ccnt1, Nt5dc2, Pamr1, Cdkn2d, 1200016E24RIK, Mfap4, Ddit4, Selenon, Synm, Ccl17, Mrps18a, Foxj1, Dnajb1, Pfdn1, Ap2s1, Gata5, Pus7,
Bach2, Hsp90ab1, Rasl11a, B4galt4, Gpbp1, Hspa1a, P3h3, Hyal2, Kat5, Gm5805, Zfp583, Alyref2, Por, Ube2l6, Camk1, Chka, Acot1, Aqp1, Rin2, Actb, Glmp, Ubxn1, C330006P03Rik, Ltbp4, Mta2,
Eif5a, Rnf125, Pecam1, Resf1, Mfap2, Dnajb14, Thbs3, Ormdl3, Gm3579, Fn1, Emcn, 3930401B19Rik, Mapkapk2, Kctd10, Ehmt2, Galnt18, Chordc1, Psmc5, A430081F14RIK, Stbd1, Sftpb, Ccdc117, Slc29a1, Mrpl18, Dbt,
Shank3, C1s1, Apoe, Upk3b, Cldn25, Pura, Hspd1, AW209491, D5Ertd798e, Prmt5, Agap3, Lrat, Rhog, Rock2, Anxa8, Cdc42bpb, AU021760, Klf11, Samd12, Muc16, Bag3, Tnfrsf25, Lap3, Fxr2, Nbeal1,
Gpihbp1, Mrps6, Bax, Cd99l2

Set: Gata5 KO mouse GSE47425 sample 413
Study: GSE47425
